# CPC017 SKB 24H-tws119-10.0

Organism: Homo sapiens
Source: Enrichr library LINCS L1000 Chem Pert
Set type: genes differentially expressed after treatment with a drug or compound
Resource: https://clue.io/

Up-regulated or higher (95):
REEP4, IL16, CMAS, DCAF11, NRCAM, ST3GAL6, ITGB3, DLGAP2, ATXN1, HUNK, ZNF148, CYP1A2, COL1A1, SNX7, CREBBP, KRIT1, PRL, KRT31, FOXD2, SPATA6, DDB2, APOA1, DIPK2B, EPS8, DYNC1LI2,
KPNB1, KIRREL1, CASP1, ACKR4, WNT7A, PGM1, CYP2R1, NPY4R, CCHCR1, EIF1AX, PRDM5, HTR5A, ITCH, ATP5F1D, NR2F6, CHIC2, CCDC40, EDA, PMPCA, SKIC2, CTRB2, MOG, GCAT, KRT4, GUCY1B2,
BTD, CHRNA3, WSB2, ATP5PF, IMPG1, FN1, XK, RARB, MAPRE3, DCP1A, CST6, PKLR, ADAP1, PMP22, PRPF18, FBXL12, SPICE1, ATP6V0C, AURKA, HNRNPH2, BCKDHB, NR0B2, RETSAT, ELK4, NR0B1,
CCDC33, DYNLL1, HUS1, PNLIPRP2, LMO4, ERG28, ANKRD26, FAM182B, PMM2, BIN3, HOXA10, AMN, ADAM28, BAX, ADRA1A, SPAG4, AHNAK, P2RY13, NR3C1, NPBWR2

Down-regulated or lower (106):
ABCA5, ACAD8, ACAN, ACO2, ACVR1, ADAP2, AKT1, ANO2, APOC4, ARFGAP1, ARHGAP25, ARHGEF16, ASGR2, ASRGL1, ASS1, ATF4, ATG3, ATP8A1, ATXN7L1, B9D2, BCLAF1, BHLHE40, BRCA1, BRD4, C1QA,
CA4, CACNB1, CAPN10, CARMIL1, CCHCR1, CCL18, CCL5, CCND1, CD58, CDC40, CDHR1, CDKN2D, CENPE, CEP135, CHD8, CHMP6, CHRNA4, CPNE6, CRB1, CTBS, CTNNA1, CYLD, DECR2, DPF2, DSC3,
EGOT, EHMT1, EIF2B3, EIF2S2, EPS8L1, ERLIN1, FAM149B1, GDPD5, GOLGA1, GRN, H2BC8, HAX1, HDAC6, HLA-DMA, HLA-DQB2, HTT, IKBKB, IKBKE, ITCH, KLHL21, KRT12, LCOR, LINC00472, LINC01565, MAPKAPK5,
MYL9, NDUFA13, NPHS1, NPHS2, NPM1, NPM3, NPR2, NRG1, PIGB, PLK1, PPIG, PPP4C, RASSF2, RIMS2, SH3BP5, SLC5A6, SPDL1, SRC, SRPK3, STUM, TCERG1, TESK1, TSC22D3, ZNF813, ZNF814,
ZNF816, ZNF821, ZNF83, ZNF839, ZNF862, ZNHIT2
